BRD-K12184916_-666_A375_6.0_h_0.63_um
Homo sapiens, Harmonizome dataset LINCS L1000 CMAP Signatures of Differentially Expressed Genes for Small Molecules

Set type: small molecule perturbation
Association: gene-small molecule associations by differential expression of gene following small molecule perturbation
Measurement: gene expression by L1000 assay

Increased expression (42):
1060P11.3, ADGRE5, AMDHD2, ANXA4, ARHGAP29, ARHGEF2, BNIP3L, CD44, CD55, CDH11, CDKN1C, EEF1A2, EIF3M, EIF4A2, F2RL1, FNTA, GCC2, HBP1, HOXC6, IGFBP3, IMPDH2, KLHDC2, LETMD1, MSLN, MXI1,
MYC, MYOF, NOTCH2NLA, NRN1, OGA, PCMTD2, PLAT, PNKP, RNMT, SFRP4, SNHG32, SQSTM1, TP53, TXNIP, VTCN1, WDR45, YBX3

Decreased expression (42):
- PRDX1 (peroxiredoxin 1)
- CXCL5 (C-X-C motif chemokine ligand 5)
- SLPI (secretory leukocyte peptidase inhibitor)
- AKR1B10 (aldo-keto reductase family 1 member B10)
- SLC4A4 (solute carrier family 4 member 4)
- SMCO4 (single-pass membrane protein with coiled-coil domains 4)
- SLC16A1 (solute carrier family 16 member 1)
- GCLM (glutamate-cysteine ligase modifier subunit)
- UCHL1 (ubiquitin C-terminal hydrolase L1)
- KRT4 (keratin 4)
- CDC42 (cell division cycle 42)
- FABP5 (fatty acid binding protein 5)
- PPP1R3C (protein phosphatase 1 regulatory subunit 3C)
- CDC25A (cell division cycle 25A)
- MLLT11 (MLLT11 transcription factor 7 cofactor)
- DNAJB1 (DnaJ heat shock protein family (Hsp40) member B1)
- CYB5A (cytochrome b5 type A)
- IL17RB (interleukin 17 receptor B)
- CTSC (cathepsin C)
- SDC2 (syndecan 2)
- SRGN (serglycin)
- NAT1 (N-acetyltransferase 1)
- GSTA1 (glutathione S-transferase alpha 1)
- KRT17 (keratin 17)
- RRS1 (regulator of ribosome synthesis 1)
- TM9SF2 (transmembrane 9 superfamily member 2)
- S100A2 (S100 calcium binding protein A2)
- KIAA0232 (KIAA0232)
- HSPA1A (heat shock protein family A (Hsp70) member 1A)
- PLOD2 (procollagen-lysine,2-oxoglutarate 5-dioxygenase 2)
- CALU (calumenin)
- BAG3 (BAG cochaperone 3)
- EIF4A3 (eukaryotic translation initiation factor 4A3)
- PIR (pirin)
- CDKN1A (cyclin dependent kinase inhibitor 1A)
- RPS6KA1 (ribosomal protein S6 kinase A1)
- CA12 (carbonic anhydrase 12)
- FKBP1B (FKBP prolyl isomerase 1B)
- SERPINB3 (serpin family B member 3)
- CTSZ (cathepsin Z)
- NT5DC2 (5'-nucleotidase domain containing 2)
- JUN (Jun proto-oncogene, AP-1 transcription factor subunit)
